# BRD-K27472340

Organism: Homo sapiens
Source: Harmonizome dataset LINCS L1000 CMAP Chemical Perturbation Consensus Signatures
Set type: small molecule perturbation
Association: gene-small molecule associations by differential expression of gene following small molecule perturbation
Measurement: gene expression by L1000 assay

Increased expression (68):
CCNB1 CRYAA CD300C IFNAR1 PGAM1 MTAP TLR4 CALCR AURKB CYP7A1 IL26 PCDHA6 SNHG3 TXNDC9 ADRA1B FGF18 LIPF NOD2 BPNT1 SLIT1 KLF4 SDHAF1 CSHL1 PIK3CA UBE2I
PRAMEF10 DPYS YWHAQ S100G TGFB2 PAWR DESI1 CDK3 NFE2L3 IREB2 CNGB1 PRR36 SCN3B CBLIF NOS1AP R3HDM1 CAMK2G CITED2 CER1 IL15 SCRN1 JPH3 CENPM NQO2 GCK
GH1 RIMBP2 MSRB1 DLGAP2 GRIN1 SPACA1 SCO2 LAMB4 FKBPL EPHA1 HOXB8 RAB27B BCL2L10 NOX4 SLC22A8 LHX3 MUC6 CD2AP

Decreased expression (44):
GNAS, DRC8, MECP2, GGTLC2, THOC2, CASP10, FAM3A, SSR4, MYO9A, ZNF134, OLFM4, ZNF3, PTPRC, AOC3, CPM, RBL2, DCP1A, USP36, LINC03124, RCAN3, DNASE1L1, GABRR2, TBCD, NEK9, SLCO1A2,
FSCN3, EDNRA, MYH11, STAG2, LRRC36, RNF216, TGS1, KCNJ2, DMBT1, HSD17B14, NUP214, LRRN3, ZNF783, IFITM1, VPS39, LEF1, MSN, CDK17, SLC9A8
